Set: OXGR1 knockdown 96h PC3
Species: Homo sapiens
Database: Enrichr library L1000 Kinase and GPCR Perturbations
Set type: genes differentially expressed after knockdown, knockout, mutation or overexpression of the named gene
Resource: https://clue.io/

Up-regulated or higher (300):
PROC, SLC12A6, BLTP1, SLC1A4, NEBL, RPL10L, RXFP3, NDST4, ZNF358, PIK3R4, FOXD2, CD52, LINC03124, PRM2, MAP3K9, INPPL1, KLF17P1, HABP4, SND1-IT1, IGKV1D-8, SNPH, WTAP, THTPA, MFAP3L, ALDH3B2,
RAN, FHIP2B, PJA2, RNF19B, HOXC10, ENPP1, PWAR5, UNC119, ZNF839, TCF12, EPB41, SERPINA10, RUNX1, SMIM2, GARRE1, COA7, DNM1, IL20RA, SYT12, MFSD11, BICRA, G3BP1, CYB5R4, IL6ST, NCOA1,
HPCAL4, EXOC7, SIRPG, CCT5, CMPK1, ACADVL, LRP4, GYPE, AP1G1, PPM1B, WWC2, SMARCA2, SEC24D, KCNG1, KIF5A, BBS7, ASB7, MBNL3, NR2C2, APAF1, KIAA0894, CDC123, SLC7A5, CCDC57, GTF2I,
ENTPD3, EPS15L1, SOD2, ABHD18, XPNPEP3, MAGOH2P, EP400, MRPL4, SUPT7L, CACNB2, SLC39A9, NUP214, NPY5R, KLK3, TUBA4A, ZBTB6, MAFK, SGK1, FCGR1BP, KLHL28, SMPDL3B, DDN, RAPSN, ABCA8, ZNF493,
MICALL2, TRMO, HAVCR1, PCDHA2, FHL3, FYN, SOX30, CEP250, RAB5B, ZNF365, C5, TOLLIP, CLOCK, MOCS3, CD226, PKDREJ, SMC5, PRPF18, HNRNPM, HSPA5, SLC4A5, LRRC37A3, GGA1, KLHL36, TRPV5,
TNIP3, DDX51, HDLBP, IQCK, CMTR1, AGO4, LINS1, IL16, SIRT5, RNF185, BICD2, JAKMIP2, SPIDR, BLZF1, EEF1A2, NUP88, RPRD1A, ASB6, GGA3, RNFT1, PRR5, STX16, HUS1, PPP1R2, BNIP2,
IKBKB, LAMC3, CES1, PLA2G12A, SYNCRIP, EIF5A2, CCL23, QTMAN, IFT88, E2F5, LINC00115, LOC283683, NCLN, NAP1L2, NRG1, RPS6KA2, INTS8, VCX2, FAHD2A, YY1AP1, GFPT2, DHRS2, PTGER1, EVC, PRKDC,
ACVR1, ZNF480, SLC38A1, SRRT, NBR1, GSC2, MAPKAPK5, FASLG, ADRA2C, SLC8A1, ERI3, HLCS, VPS53, XYLB, SYNPO2L, LIPC, WAS, ZNF222, RBCK1, GTF2A1, RPL7, MGC12488, DOC2A, PHF2, PCDHGA8,
TAAR2, CDO1, PRRC1, ATF4, KIF25-AS1, RPL35A, ST6GALNAC5, FER, E2F3, CYP20A1, TRIM52, SOHLH2, PRKRIP1, AAK1, FLJ20712, IL21, BHMT2, TNNT1, PDHA1, PCDHB6, HP, CMKLR2, REL, CSTPP1, TIMP1,
NFX1, PCGF1, PMP2, C5orf22, FBXO11, DPM1, PHLDA3, MPP3, HPR, NXF2, NAIP, APOA1, TTC3, SLC6A16, ARID4B, ICAM1, GRM5, PIP5K1C, RBM48, CSF2, FMO6P, LOC100507630, NUP188, NBPF10, NAGK,
LINC00597, ZDHHC11, MINK1, WIPI1, CIZ1, MYO19, TMSB10, GRB10, HTR1F, IGKV1-5, FBXO22, ZZEF1, SAFB2, GBA1LP, TRIM36, RABGAP1L, RNASEL, EGFR, HIVEP1, DHX34, CHKA, SMIM14, LMTK2, PASK, C3orf36,
LRP8, CACNB3, SYNGR4, NPHS1, CAMK4, ATXN3, NRXN1, LHX6, HCG4, UNC93A, TSR1, AP5Z1, KCTD17, USP5, MTX2, TRIO, OR7C1, NTRK3, LYRM9, CHD3, CAPG, GATC, POLR2C, FAM53B, PURA

Down-regulated or lower (300):
CHST12, CFAP69, TTC38, BMP3, SAP130, MRAS, RABGGTA, JPH2, RPS17, OR7E24, THAP3, CFAP410, CSNK1G2, ZNF207, NME7, IFNGR2, ZFTA, LRRC23, TYRO3, NCOA2, PHLDB1, SPSB3, PPP2R5C, ZDHHC13, PRDM13,
KIF15, MT1G, KLRC4, NAA35, KCNQ1DN, TADA3, IGSF6, BUB3, TRMT61A, CTBP2, STAT3, SENP7, MARK3, FKBP4, VPS52, GDNF, ZNF254, LFNG, RCAN2, HOXC5, SUN1, CCT6B, ZWINT, SYT5, TCTN1,
PTGER3, NAGLU, CDCA3, FEV, CRYBB2P1, PACRG, ZNF3, ROBO4, CD8A, ZMYND10, ZIC4, PGP, DHX58, NPC1L1, PRKN, PER3, COL4A4, EFEMP2, RMC1, TRPC1, GPR4, SLC9A7, VPS13C, PIERCE1, THUMPD2,
ASIC4, GNG13, TEX28, ATP8B2, YARS2, GTF3C2, KAT8, OSBP2, ELOB, CRYBG1, ACTL6B, C2orf72, IFNA6, ZP2, DEPDC5, TTK, SSTR5, COLQ, HS3ST3B1, RABEPK, AIRIM, BCAS2, DNAJA3, PROSER1, MICU1,
REV1, CLCN7, NAGPA, NPR2, NDUFA9, GLS2, COA1, COXFA4L2, MUC6, LONP1, UBR5, NPR1, FBXL14, GOLGA1, SDHAP1, RPS9, LYZL6, KPNA3, ACSL1, KLRK1, MEAF6, RNF122, TBXT, PTAFR, RPS8,
RPS3A, HLA-DMB, TOX3, RTL8C, CENPT, TRIM17, CHAF1B, TTC12, TGDS, INTS11, DNAAF8, CCDC181, NCKAP1L, RPS14, PCMT1, HNF4G, ZNF771, DNASE1, NRP2, KIF25, MCPH1, THOC6, MOS, RAX, PTPRH,
IGLV4-60, ZKSCAN7, HSD11B2, SDHA, LOC100294145, CCL2, RPS3, ONECUT1, ENY2, NDUFAF5, RHOC, FBXL2, AP3B2, CEP350, TAOK2, ARID1A, NDRG1, SMPD3, NSG2, SRRM1, KAT2B, LCT, MVB12B, MXD1, KSR1,
DERA, C10orf95, PCDH1, MATK, DDX25, CCDC70, AGRN, PSPN, TRD, SPATA31C2, DPF1, AGK, ICE2, PKP4, INHBE, ENTPD5, XRCC4, MMP24, DDX47, ZNF322P1, GOLGA2P5, LBX1, MTERF3, CLDN9, ARNT2,
FABP2, SUZ12, PAQR5, ARFGAP1, RPS15, POLR3K, PKMYT1, CAPN11, IGH, SLC35C1, CEP97, LOXL2, ADAMTSL2, BEND5, DOP1A, EFNB1, PLOD3, APIP, MEST, POLD3, ZNF292, RWDD1, LGALS14, FOXN3, GABARAPL3,
LY6G6D, HGSNAT, NPAS1, TONSL, GAS1, ARL14, NACA2, GABRG3, SLAMF7, CEP295, MED15, PIAS1, ZNF613, RAB1A, ABCC1, IGFALS, PIK3C3, MACROH2A1, H4C13, NME1, HSPA12A, SLC4A2, PRRG2, SCRN3, NKAIN1,
HYMAI, PYGO1, KPLCE, PHTF1, ITGAE, IGLV6-57, H2BC3, HBZ, DLX4, AVP, PFDN1, RECQL5, SPPL2B, DCAF7, MIPEP, ETV2, ARHGEF17, SEPTIN6, AOC4P, OGN, MAP4K4, ZNF136, ZNF675, SCN3A, PF4,
SUMO1, CLSTN3, RANBP3, TFPI2, BIN1, MME, CLCNKB, GPR135, SLC37A1, ZNF263, MFAP4, CD160, KLRC3, SLC17A3, EXT2, SYDE1, OPRD1, OTUB1, HCRTR1, CCDC86, LRPPRC, HOXD9, MRPS28, HSD17B14, NLGN4X
